Organism: Homo sapiens
Source: CM4AI KOLF21J CRISPRi Gene Perturbation Atlas, Harmonizome

Up-regulated genes (192):
A1CF, ABCC9, AGXT2, ANKRD33, ANKRD55, ANKS4B, ANXA13, ARHGDIB, ARL14EPL, ARMCX5-GPRASP2, ARSF, ASCL3, ASIC3, BHLHE22, BOLA2, BRDT, BSX, C12orf71, C1orf174, C1orf52, C2CD4B, C3orf22, C7orf57, C9, CA5A,
CABCOCO1, CAMK2B, CCDC154, CCDC185, CCDC9B, CD274, CD33, CDKN2A, CDS2, CELA3B, CETP, CFAP73, CFC1, CFHR3, CHAT, CHRDL2, CHRM1, CHST5, CIMIP2C, CMPK2, COL19A1, CPLX4, CSNK2A2IP, CTAGE9, DBX1,
DCST1, DIRAS2, DLGAP3, DNAH12, DOK7, EFCAB12, EIF3L, ELSPBP1, EPX, ERICH4, ERMAP, EVPL, FAM131C, FAM135B, FAM168B, FAM32A, FANCC, FBXO39, FGF7, FMO2, FPR2, GARIN6, GJA3, GJB4, GJD2,
GOLGA7B, GPD1, GRHL3, GSX2, GTF3C5, GUCY1A1, HHATL, HHEX, HRG, HRH1, HTR3B, ICOS, IGF2, IL1B, IL32, KATNIP, KCNN4, KIF19, LBX2, LGI1, LOC124906010, LTK, LY6K, LY86, MACIR,
MAML2, MAP3K19, MARCHF5, MAT2A, MIER2, MPP1, MSLN, MSMP, MYO7B, NCKAP1L, NDP, NEUROG3, NGB, NLRP3, NMI, NUP210, NXPE2, OR1L6, OR8J1, OTOP2, OTX1, P2RX3, PABPC1L2B, PAX6, PCDHAC2,
PEAR1, PIGA, PIGL, PKD2L1, PLA2R1, PLEK2, PNLIPRP2, PODN, PRDM12, PRDM13, PRF1, PRR13, PSG6, PSG8, PSKH2, PTGFR, RAB41, RAMP2, RAPGEFL1, RBBP6, RGS8, RIMKLA, RINT1, RNF114, RPL9,
SASH3, SETX, SKOR1, SLC11A1, SLC16A12, SLC22A10, SLC39A5, SMIM45, SP5, SPDYC, SPDYE4, SPEM1, SPP2, SPTBN5, SRSF6, SSTR1, STMN1, TDRD10, TEX55, TF, TG, TLR8, TMA7B, TMEM14A, TMEM156,
TMEM176A, TMEM273, TOMM20L, UBA52, UBXN6, ULBP3, UPK3B, VAX2, VIT, VN1R2, VWA3A, VWA3B, WDR93, ZACN, ZAR1, ZBED6, ZNF705D

Silenced gene: C17orf80
